Organism: Homo sapiens
Source: Enrichr library Aging Perturbations from GEO
Set type: genes differentially expressed between older and younger samples
Resource: http://www.ncbi.nlm.nih.gov/geo/

Up-regulated or higher (307):
ORMDL3, CST3, COX6A1, MLKL, TP53, PCSK1N, TSPOAP1, SAC3D1, AHI1, POLR2F, H2AX, PELP1, CHCHD5, GNLY, STARD3, CFB, RBBP7, TRIR, LTBP4, RSAD2, TSHZ2, CENPT, IFI6, SPINK1, ERGIC1,
LTV1, CCDC102A, UBALD1, BFAR, RABEPK, PHACTR1, STXBP2, GZMM, C11ORF48, ACD, TESK2, MT2A, WIPI1, PIP5K1C, GKAP1, ADGRG1, MIMS2, GRINA, LIN7B, PCED1A, CD74, SMG9, GNAI2, CNOT3, OAS3,
PRF1, SPIDR, PREX1, APOM, MED12, CD27, HIVEP1, TOX4, LAGE3, MORC2, NTPCR, KHDC4, PTPRCAP, BASP1, KAT2B, LAMTOR2, CYP1B1, JSRP1, LTC4S, AHSA2P, LSG1, SPANXN3, KHNYN, CCL5, HIGD2A,
HNRNPLL, PRPF31, LMO2, GTSF1, MFF, SRM, ISG15, SERPINB2, RTRAF, STIM1, GOLGB1, GPS2, MT1A, LY6E, MAD2L2, NKG7, CHCHD10, GPR68, KIAA0753, BCL3, HMOX1, BLOC1S1, CRYBB2, LGALS1, CDIP1,
DHX58, PHPT1, CD3E, ARHGEF35, DCAF4, MRPL34, JADE2, TMEM63B, TNIP3, MIGA2, SETDB1, INTS8, GATAD2B, HLA-DRB3, ANTKMT, HLA-DRB5, CDC34, KCTD13, SAMD3, SNORD13, SLC39A8, BBLN, VAV1, DEMA1, ENY2,
TAF10, AKAP8L, C12orf57, CBX4, EPHX2, TBC1D2B, GRHPR, SWI5, C18ORF21, UBAP2, HLA-DPB1, CIRSR, TMEM51, TIMP1, HERC6, ZNF502, LYZ, CEBPA, MGRN1, ATG14, EBI3, GHDC, GSDME, EEF2KMT, RAB34,
TMEM86B, FUCA1, GSTM3, SLC27A1, TMEM238, TOMM5, MT1E, USP5, FAM53B, BTN3A3, NME4, PACS1, IFIH1, TMEM120A, FCER1G, HLA-DRB1, PEBP1, REL, NDRG3, YTHDF1, CACTIN, CRYZ, SNRNP25, SLC4A2, RFX1,
POU2F2, DPM3, PFDN6, SLC7A11, EXOSC4, IFI44L, DYNLL1, COX14, IDO1, LIAT1, ABCA1, RHBDD3, TYROBP, SLC22A5, CCDC120, NUP188, KXD1, S100A9, NFIX, GPR108, OR7D2, POLR2I, AVL9, UBE4B, PRKCA,
IFITM2, PNPLA2, VAMP2, XAF1, MS4A6A, IGFBP4, CBX7, TACC3, TSC22D4, FGFBP2, NDUFB11, CCDC86, BCAS2, CX3CR1, RNF24, RPL14, JARID2, IL36G, TRIM56, CD8A, FPR3, TTC31, DEFA1, DGCR2, MAGOH,
GTF2H2, LSM7, FUNDC1, YBX3, SASH1, MTRES1, INPP5E, S100A12, LINC00339, ZNF444, GSTK1, FTO, H1-0, RENBP, MLF2, SPSB2, TAF5, CA11, GZMB, SNORD48, TIMM8B, MRPL51, DRC9, ZNF524, CCDC77,
SSBP1, PPFIBP2, C2orf76, SERF2, LPCAT3, ARHGDIA, MYO1F, IL27RA, TBCK, ACTR10, TMEM42, TWNK, DYNLRB2, ZC3H10, PSMB5, RCE1, RNASEH2B, ITGAE, CORO1C, LAMP3, TRIB2, BCL2A1, ZNF311, XIST, FLVCR2,
GZMH, IFI30, BRI3, CTSZ, ZNF555, RBM47, LRP10, TNS3, GON7, YEATS4, MX2, TXNDC17, YPEL3, GADD45B, NSRP1, SPI1, EIF3G, CD37, S1PR5, IFITM3, MSRB1, ZNF683, DRAP1, PLCXD1, PSTPIP2,
PRRC2A, ITGAM, CXCR6, FBRSL1, RSRP1, SNAPC5, PLCG1

Down-regulated or lower (293):
ACTN1, KCNA3, ZNF699, ESPL1, CARD9, LOC101928714, C11orf24, AGO2, SESTD1, TRIO, DPYSL5, LRRC32, PRELID3B, LUZP1, ARID4B, FEV, NNMT, ZC2HC1A, DIPK1A, ASH1L, CDC37, IDO2, CXCL1, SPRR4, MDFIC,
FAM53C, TMX1, S100A1, RND2, UBXN2A, SLC7A5, PSORS1C1, KRT23, ADRA1D, KY, CNGB1, CCR4, SERPINE2, UBA7, DDX17, CXorf38, STRN3, CAPZA2, SLFN5, CELA3B, ALDH9A1, PDSS2, TARP, PHACTR2, THEM6,
SLC39A13, CD151, CCNP, FGL2, PRDM6, IL6, CNST, SYTL5, ZNF512B, ELMOD3, IRX6, FASN, TAL2, ITGA7, APOC3, RARRES2, MEF2A, CNTNAP1, GPRIN3, AP1M1, HEATR1, AMD1, GZMK, INTS1, JAK1,
DNAJB14, RACK1, IKZF1, TIAM1, ZMYM5, CYSLTR1, RGPD2, SRFBP1, SLC25A36, BMI1, FGFBP3, VASH1, LGALS12, TNFRSF10C, HOXB1, VPS51, GLO1, PDE4D, GDPD4, FANCE, KRT9, MCMBP, VSX2, MOB1A, SPATA13,
DPYSL4, MTPAP, NUP58, CYP17A1, ITM2A, RAB41, NDUFS1, CCDC174, HNRNPR, VMP1, PMAIP1, TAOK1, LOC100506136, TMEM175, HOXA6, RSPRY1, RBAK, RASA2, YJU2, UXS1, DCP2, CEACAM22P, MAS1, WDR48, TTC7B,
RP1L1, PHLDB1, CTNNAL1, USH1G, IQCN, DDX43, ZNF497, U2SURP, CPSF1, YWHAH, MYOZ1, NEK8, UTP23, IFNL2, FAM107B, NBPF9, HSBP1, SRSF6, GNL3L, DNAJB13, R3HCC1, ANXA7, FOSB, TIPE1, TRABD,
SLC25A47, VPS13C, OR1L8, ADARB2, CD1C, GALNT14, OR52D1, KRTAP1-5, RPS4Y1, RYBP, ARL14EP, SNORA64, ARID4A, UST, SPIN1, LMNA, ZNF286A, RABEP1, TIMCC, SLC33A2, SOX8, MMP14, CWC25, NSUN6, CDC16,
PPM1L, C5orf24, EPSTI1, CREBBP, SNRPD3, TSPAN18, IL1A, BIRC3, EVI5L, OSBPL8, AGFG1, CBX6, CENPK, GNL1, PLCH2, VAX2, AIM2, NRIP3, NEU4, LOC100996263, GSKIP, NIBAN1, PRR16, ZNF148, CRNN,
UGGT1, ZNF702P, GP6, ZNF358, ATIC, ISLR2, RBM12B, DLGAP2, SPTBN1, GPR119, XRN2, CD3G, PPM1M, PHGDH, ENTREP2, SELPLG, CCDC92, ZRANB1, SIPA1L3, GORAB, IGSF8, TUBA1C, HPS6, GMCL1, AGAP7P,
SOX13, MYOM2, EZH1, EZR, ASNSD1, UHMK1, TPSG1, CSF1R, OR1Q1, CLIC5, IL1B, PUF60, VRK3, CXCL8, FRMD3, PSD4, MAPK15, ZNF804A, RGMA, HIRA, SLC46A2, CLECL1, THEMIS2, ESM1, RNF125,
SLC7A1, VPS37D, C8orf34, RPS23, TNFRSF9, SNHG11, SLC2A6, GLIPR1L2, IL17C, LRRC46, ST6GALNAC1, AARS1, HSD17B12, TLN1, SLC43A2, LMAN1, IKZF3, CTSB, RIPOR3, ACTRT1, TPCN2, CRACR2B, PTPRC, GVINP1, LOC101929413,
CAND2, FHL3, PTTG2, TGFBRAP1, ARHGAP45, PPTC7, CLDN4, DPY19L1, SORT1, IGF2BP1, LILRA4, SPRYD3, PLSCR3, NT5C, CLCA4, VWA7, MLH3, DYNAP

Gene set: Human CD4+lyphocytes 52 years vs 61 years GSE62373 aging:166
Study: GSE62373
